Gene set: CPC004 HCC515 6H-gitoxigenin-10.0
Species: Homo sapiens
Database: Enrichr library LINCS L1000 Chem Pert
Set type: genes differentially expressed after treatment with a drug or compound
Resource: https://clue.io/

Up-regulated or higher (42):
- ADAMTS8 (ADAM metallopeptidase with thrombospondin type 1 motif 8)
- AFF1 (ALF transcription elongation factor 1)
- AP1S1 (adaptor related protein complex 1 subunit sigma 1)
- ARID1A (AT-rich interaction domain 1A)
- ATG3 (autophagy related 3)
- BMP3 (bone morphogenetic protein 3)
- BRD3OS (BRD3 opposite strand)
- C2CD5 (C2 calcium dependent domain containing 5)
- CCND2 (cyclin D2)
- CLCNKB (chloride voltage-gated channel Kb)
- CMPK1 (cytidine/uridine monophosphate kinase 1)
- CYLC1 (cylicin 1)
- CYP1A2 (cytochrome P450 family 1 subfamily A member 2)
- DPYSL4 (dihydropyrimidinase like 4)
- DSN1 (DSN1 component of MIS12 kinetochore complex)
- EDA (ectodysplasin A)
- FN1 (fibronectin 1)
- GRK4 (G protein-coupled receptor kinase 4)
- HBS1L (HBS1 like translational GTPase)
- IDH2 (isocitrate dehydrogenase (NADP(+)) 2)
- IDS (iduronate 2-sulfatase)
- IFT74 (intraflagellar transport 74)
- INF2 (inverted formin 2)
- ING1 (inhibitor of growth family member 1)
- INO80B (INO80 complex subunit B)
- IPO7 (importin 7)
- KCTD14 (potassium channel tetramerization domain containing 14)
- LGI1 (leucine rich glioma inactivated 1)
- MARS1 (methionyl-tRNA synthetase 1)
- MRPL24 (mitochondrial ribosomal protein L24)
- MYO9B (myosin IXB)
- NHLRC2 (NHL repeat containing 2)
- NPAS1 (neuronal PAS domain protein 1)
- NRF1 (nuclear respiratory factor 1)
- NRSN2 (neurensin 2)
- NRTN (neurturin)
- PDIA5 (protein disulfide isomerase family A member 5)
- PGAM1 (phosphoglycerate mutase 1)
- PPP3CB (protein phosphatase 3 catalytic subunit beta)
- PTPRC (protein tyrosine phosphatase receptor type C)
- SRCAP (Snf2 related CREBBP activator protein)
- TMED10 (transmembrane p24 trafficking protein 10)

Down-regulated or lower (29):
- ADCY2 (adenylate cyclase 2)
- ADM (adrenomedullin)
- AKTIP (AKT interacting protein)
- AP3S2 (adaptor related protein complex 3 subunit sigma 2)
- APEX1 (apurinic/apyrimidinic endodeoxyribonuclease 1)
- APOE (apolipoprotein E)
- APRT (adenine phosphoribosyltransferase)
- BCLAF1 (BCL2 associated transcription factor 1)
- BTD (biotinidase)
- BZW1 (basic leucine zipper and W2 domains 1)
- CAPZB (capping actin protein of muscle Z-line subunit beta)
- CCL18 (C-C motif chemokine ligand 18)
- CDH10 (cadherin 10)
- CDK7 (cyclin dependent kinase 7)
- CFLAR (CASP8 and FADD like apoptosis regulator)
- CHL1 (cell adhesion molecule L1 like)
- CLDN18 (claudin 18)
- CLDN7 (claudin 7)
- CRY2 (cryptochrome circadian regulator 2)
- CTBS (chitobiase)
- E2F4 (E2F transcription factor 4)
- F7 (coagulation factor VII)
- HSPH1 (heat shock protein family H (Hsp110) member 1)
- MELK (maternal embryonic leucine zipper kinase)
- PIN1 (peptidylprolyl cis/trans isomerase, NIMA-interacting 1)
- PLSCR1 (phospholipid scramblase 1)
- SPDL1 (spindle apparatus coiled-coil protein 1)
- STK10 (serine/threonine kinase 10)
- WASF3 (WASP family member 3)
